Set: AB-33-EM56_0.1uM
Species: Homo sapiens
Database: Harmonizome dataset NIBR DRUG-seq U2OS MoA Box Gene Expression Profiles
Description: Dose=0.1uM (Novartis)
Set type: drug perturbation
Association: gene-drug perturbation associations by differential expression of gene following drug perturbation
Measurement: gene expression by RNA-seq

Increased expression (939):
TMSB10, RPLP2, RPL12, RPLP1, OST4, ID1, NBEAL1, ELOB, NME1-NME2, UBA52, COTL1, RPLP0, RPS12, TMA7, TIMP1, FAU, MYL12B, DRC7, RPS21, COX6A1, RPL36, RPL37, RPS2, TNF, RPL27A,
EGR4, UBL5, GPBAR1, RPL35, POLR2L, COX6B1, RPS11, RPL32, ATP5MF, CD63, S100A10, CHCHD2, RANBP1, ATP5MC1, IRF2BP2, UQCRQ, S100A2, UQCRH, TAGLN, S100A11, GNAS, RPS19, PPP1R14B, RPL38, RPS28,
MT2A, S100A6, RPS10, FTH1, CXCL8, RPSA, ANXA2, NDUFB2, OAZ1, GSTP1, RPL27, NME1, SSR4, PFDN5, LARP6, FKBP1A, DNPEP, BCL2L1, C19orf33, SELENOW, PFN1, NDUFB8, RPS17, RPL30, COX7A2,
ROMO1, SEC61B, PAGE2B, ATP5MG, TUBA1B, SERF2, RPL41, NPC2, RPS15, RSL24D1, NDUFB9, RPL19, PSMD2, KRABD2, RPS26, OCIAD2, ATOX1, NDUFAF8, NDUFS6, RPS18, CSNK2B, RPL9, RPS9, SELENOH, ARPC1B,
RPL28, COX4I1, NENF, UQCR10, RPS24, HLA-B, PIM3, TMEM219, RPL35A, ATP5F1E, PRDX1, MZT2A, C5orf46, TXNDC17, TGM2, BRK1, ATP5ME, RHOA, ATP5MC3, MZT2B, DGUOK, GUK1, TSPO, S100A9, PRDX5,
NDUFA3, NDUFS5, PSMB3, DRAP1, TRMT112, YBX1, RRAD, TMBIM6, POLR2I, TFDP1, RNASEH2A, CALM3, MDK, TBCB, BCL7C, MAP2K3, EVA1A, RPS20, DBI, ATP5PF, XAGE1A, GAPDH, TMEM147, IFI27L2, HINT1,
EIF3K, SLC25A39, RPS25, HCFC1R1, RPS5, GPX4, CDPF1, IFITM3, RPS27, TAF10, MGST3, HSPA2, COXFA4, MYL9, TXNL4A, CCL4L2, NME4, LGALS1, RPS27A, FTL, RPL23A, EEF1B2, NDUFB11, SMDT1, TOMM7,
CD59, NDUFA7, PRELID1, CTSB, MAFF, PMEPA1, FOS, HNRNPC, NDUFA11, CTTN, SNF8, ARPC2, COX5B, RPL18A, TXN2, RPL22, LAGE3, KCNJ12, CD79A, NHLH1, LSM4, RPL3, SOD1, MDH2, PPIB,
CYB5R3, DDOST, RPS6, PSMB4, DDTL, BOLA3, ARPC4-TTLL3, EGR1, DUSP2, CUTA, TMEM106C, HBA2, APRT, DEF8, TPI1, CSAG3, HSBP1, PARK7, EIF3C, SH3BGRL3, SNRPD2, SLC25A37, CYB5A, LIMK2, TUSC2,
COPS9, NDUFA13, BIRC5, TMED9, CSDE1, RPL10A, HHATL, PRDX2, PABPC4, CIAO2B, RPS4X, NDUFC2, BHLHE40, FOSB, PPIA, RAD51C, GCNA, AEN, GPX1, OSER1, RPS16, C12orf75, PRDX4, PEPD, MYDGF,
POLR2F, NHP2, PSME2, GAS6, PGK1, RPS13, RPS8, BEST1, PARD6G, DMKN, PEBP1, PEA15, ATRAID, EIF3I, PAGE2, EPHA2, VIM, RPL31, LOC112694756, CST3, SDC4, FOSL1, RNASEK, P4HB, MYL12A,
VSTM1, SRP14, MTCH1, TIMM10, ARC, DUSP14, RBM3, CSTB, EEF1D, SUMO2, POTEF, PHPT1, ZNF580, PDIA6, TLE5, ERGIC3, CD81, COMMD1, STMP1, NEDD8, PRKAB1, PPDPF, TADA3, CCDC142, EMC10,
LSM7, HLA-C, RPS3A, PSMB1, TAGLN2, IDS, ARPC1A, RPS29, PTAFR, ISG20, HRAS, ERP29, NDUFAB1, MIMS1, PSME1, XRCC6, SPARC, FAAP20, FRG2C, PDCD5, IL32, SNU13, SURF1, KCNMA1, IER3IP1,
NDUFB6, DNPH1, BTG2, AP2M1, COX6C, CAPZB, COMMD6, TMSB4X, TMEM258, NT5DC2, BTN3A3, FXYD5, MYL6B, BOLA2B, BIRC2, ANAPC11, TSTD1, TSPAN4, MYL6, TMEM256, SVIP, FKBP1C, TXNDC5, B4GALT2, COL4A2,
NDUFV1, DCXR, SEC61G, COMT, RAB5C, AKR1B1, LMAN2, APOE, PABPC1, SHC1, LAMP1, NME2, ANAPC15, MRPL11, MLC1, CAPNS1, NDUFB7, COX8A, SRMS, BLOC1S1, HIGD2A, MRPL52, CNPY2, B2M, HBA1,
SYCE1L, COPE, RPL4, SNRPC, CD151, CAMTA1, IRAK1, ITGB5, SH3BP4, RPL36A-HNRNPH2, ENO1, MICOS10, NUTF2, RPL39, UBOX5, TK1, ACTG1, C8orf33, SFTPA2, FLII, CPNE1, KDELR2, CSRP1, BUD23, DGCR6L,
AREG, ETHE1, RBM4, ELOC, PCSK7, ECHS1, RPL13A, CHAMP1, GADD45A, TMEM14C, NDUFAF3, COX7A2L, ACTA2, SELENOM, LINC02762, SDHB, GNB2, UQCR11, KRT81, CCL2, BCL10, PPP1R15A, ATG12, LY6E, CDC42,
PHLDA2, ATP6V0B, RPL14, EMD, ZNF530, CDK4, CSF2, BLVRB, ZNF90, MFSD2B, C19orf53, ABHD14B, IER2, C12orf57, ZFPM1, RNF7, PMAIP1, PSMC3, PCBD1, RPS23, OSTC, SERPINE1, CDK2AP1, CD99, MMP9,
TOMM5, UQCRC1, APMAP, ZFP36, PGRMC1, HMGA1, METRN, PHB2, NAA38, ZNF598, FHL2, NR4A1, C11orf91, E2F3, TOMM22, MAP1LC3B2, MAP1LC3B, PPP3CA, COLEC12, POLE4, POLR2E, FIS1, TZMP1, ZNF420, RPS6KB2,
RNPEP, NOCT, NDUFB4, KDM5B, CYTL1, MPV17, ACADVL, ZNHIT1, FOXP1, EIF4G2, YTHDF2, POLD2, NDUFA1, MANBAL, PARVA, RPL15, TNFAIP3, PSMC4, TOMM34, GPAA1, ATP5F1D, LDHB, SLC75A1, CALR, FSTL1,
TMED3, CFH, AHCYL1, VTI1B, SF3B6, ACOT7, COX7B, TPO, HDLBP, NDUFS8, TUSC3, ZNF571, TPGS2, DPM3, VOPP1, HLA-DMA, GPNMB, CLU, RPL8, RPL29, AHCY, RPN2, RAD23A, KISS1, SPCS3,
TMEM14B, ARF5, TMEM54, EIF5AL1, SEC61A1, RPL7, GABARAP, TMEM160, COPS6, YWHAE, RTL8C, PRDX3, PLAUR, CCL4, DYNLRB1, ATP5F1B, HDAC1, PLOD1, RBP1, SELENON, PTPRN, APH1A, CDC37, LRRC75A, ARL5B,
CALB2, RNF114, S100A13, MDH1, QSOX1, COX7C, NBDY, TMED10, AKR7A2, RPL22L1, BID, CYP27A1, KIFC3, FLNA, TNNT1, YTHDF1, GLIPR1, GTF3A, GNAI2, EIF3H, MIA, BCAP31, CCL20, TICAM1, POMGNT1,
UXT, RPL21, PHLDB3, HDAC9, COA8, SNRNP27, KCNJ3, SERTAD1, KLF6, ZFP82, ANXA5, EGFL7, DCTD, AOX1, USB1, ATP5PD, BLCAP, TALDO1, MCRIP1, NEK5, FIBCD1, NDUFA10, ATPAF1, MICB, HEXA,
NAXE, NDUFB1, RAB1B, TPM4, TYMS, TMED2, SYP, UBB, WDR45B, DPP7, CTSA, SCAF4, RFLNB, TMED4, SLC39A1, PSMB6, CCL3L1, IGFBP7, ACO2, ISCU, PIGT, MGAT4B, PCBP2, ATP5MC2, TKT,
RPL34, PPP2R1A, MAGEA2B, DDX41, RPL26, ANXA1, RNF103-CHMP3, YBX3, C1orf122, SNX3, METTL26, TRAPPC2L, RPL37A, NELFE, SDCBP2, PDLIM4, RNASEH2C, TMEM134, NFKBIZ, NTAN1, FIBP, FAM81A, WTIP, UQCRHL, ZFP36L1,
VEGFB, BCL3, ETF1, PSPN, TPM2, CIB2, ZMAT3, MYL2, OAZ2, KRT7, MRPL23, NOP10, LSM5, TMEM230, ZNF428, LGALS3, TRAPPC1, PPP4C, SPANXB1, ETFB, ECH1, RNF4, SUSD6, ERCC1, ILF2,
C11orf68, WWC3, ZNF358, CFAP58, PNPO, RPL11, EDARADD, SEM1, RPN1, SLC2A4RG, KCNH8, IFITM2, NPW, COX5A, CRELD2, LSM3, CKB, PSMB7, RPL26L1, FAT3, MIDN, NPPB, TMEM98, BSG, CD274,
THY1, DCTN3, UFD1, GNGT1, ZSWIM4, WDR1, PDE4C, MTHFD2L, MCFD2, NDUFB3, NDUFA2, CLPTM1, ZC3H12A, ERGIC1, AK5, CRTC3, RPL18, RPS15A, DUS1L, VMA21, FKBP2, CNFN, EIF2B2, NFKB1, NDUFAF2,
KRTAP2-3, EFHD2, SPCS1, GRK6, CLEC11A, PTRHD1, ZDHHC2, PCNP, SOAT1, AKT1, RBM15, RBX1, CCDC116, CD44, CALU, VGF, ZNHIT2, BABAM1, CERS2, LTB, SUN3, YWHAB, ABHD12, OVOL3, HLA-A,
ITGAE, TAX1BP3, CELF2, GHITM, TMEM208, MSMO1, RPS3, ETFA, RNF181, CRIP2, PTPRF, ATP5MGL, BANF1, IRF1, CAP1, MCC, AXL, PRKD2, AKAP17A, CDH2, CTDNEP1, IDH3G, SNRPF, PHC2, COPZ2,
TBC1D9B, MBOAT7, NOC2L, CD320, GLTP, MAGED2, PKM, MYLK2, EFEMP2, TUFM, SERPINA1, ITM2B, BCAT1, SF3B4, PRMT1, TMEM107, CETN2, ATRX, EID2B, WDR45, EFNB1, ZNF337, YIF1B, ANKDD1A, TOR4A,
CAPN2, RHOC, FUOM, PPIH, CCDC92, ENSA, MAFG, ARPP19, TRIM26, ACTN4, YKT6, TAGLN3, IGFBP6, GAST, LAMC2, TRIAP1, GUCA1B, SORCS2, UROS, WDR37, RAN, COX17, RABAC1, PCF11, COL6A1,
PLAC9, ACTN1, MECR, CTSC, FBXL15, PLOD3, OTOS, MAPK3, ELL, SNAP23, CRTAP, DNAH10, UFM1, FGF1, PROCR, DDX39B, MICOS13, SKP1, LTAP1, SUGCT, MPRIP, AP3S1, PPT1, CLNS1A, STX10,
SYNJ2BP-COX16, LEPROT, PCSK1N, UNCX, MFAP5, RIOK3, HSPB1, FOXM1, MRPL33, NUDT14, MTG2, DAD1, C1QL1, ATP6V1E1, TRIB1, C6orf15, ZNF850, MLEC, ICAM1, SAA2, PCDH7, SYNGR1, IFI27L1, ZNF211, MC5R,
UBXN11, SDHC, ADAM9, CHMP2A, FN1, PABPC3, PXDN, ARLN, LRPAP1, FAM3C, SCARA3, PI3, LYRM4, HYOU1, SERPINE2, CENPV, TRAF7, YIPF3, SNRPN, CBX7, ITPA, EI24, CYB5D2, DGAT1, MGAT5B,
CRABP2, LMNB2, TSSC4, MAPK9, PPP2CA, PAIP2, PTMS, CREG1, NRAS, IDH3B, RACK1, KDELR1, PRDM1, MXRA7, CENPN, SREBF2, ZNF566, GPC1, SIVA1, GRN, GRINA, DSTN, TPT1, IPO4, RNF141,
EEF2, PDIA4, GNPDA1, CCDC124, PPIC, TMEM11, G6PC3, DUSP28, CELF6, PAXX, SEPTIN2, MROH1, AK1, MRPL13

Decreased expression (2390):
SMIM12 HSPA1A DNAJA1 CALM2 TUBA1C SMG9 POLA2 CDCA3 RRP36 DHRS2 KPNA2 HSPA8 TUBB4B DNAJC9 PAF1 PPID SRSF3 KIF2C RRM2 CDC20 C14orf119 UBE2I PARP2 JPT1 UBE2C
MRPL58 CCNB2 MELK CYBC1 XPO1 PRAME RTCB PSRC1 SMARCB1 BUB1B AURKB TRIM16 MCM3 MRPL46 AURKA KRT80 FZD2 MYEOV RNPS1 NDUFS2 MRPL14 E4F1 MRPL15 MRPL17 MT1E
GTPBP3 CHMP7 JADE1 COMMD5 LDHA MAGEF1 FADD DYNC1LI1 RNF34 TACC3 CDCA2 PIF1 SNUPN NUDT2 GTPBP2 NME6 APEX1 MKI67 PLK1 SPSB2 CNOT1 HJURP WBP1L CCNA2 DDB2
NNMT TAF11 USP25 STARD7 EMG1 C19orf81 SLC38A2 NCAPD2 MRPS9 C15orf61 MEPCE JOSD1 MRPL36 ZSCAN29 UMPS DNAJA2 CCNQ DDIT4 CYREN BOK RBM28 MRPS26 CSNK1D PPP1CC UTP18
GTF3C5 THAP11 SMIM29 LSM10 MED19 UACA USP1 RAB3GAP1 GNB1L NUP62 SPECC1L MKS1 DYNLL1 HAUS8 STX5 NASP RSL1D1 SAFB PGRMC2 LUC7L LRRC14 PCIF1 FTSJ3 TRAPPC4 GPN2
COQ9 PLCXD1 PNMA1 TBC1D25 DNAJB12 GGA3 TOP2A MTFP1 TRIP10 ARMC7 PIGBOS1 LSM14B TTC1 CCDC102A BMS1 AIMP2 HNRNPD DDX17 ACTR5 THAP7 HNRNPDL RSPRY1 GPRC5A PSMG4 SS18
REXO2 LCMT1 HEXIM1 HMGB2 DNAJB2 MCRS1 SAV1 UBAP1 MAP7D1 BYSL CIAO1 JMJD4 MAPK1IP1L TTF2 SLC19A1 SAP130 MRFAP1L1 PPP1R8 UBE2T MAP3K4 DOLPP1 CSE1L NAT10 DDX3X METTL1
SNW1 MARCKSL1 WDR82 RNF31 PCNA UAP1 SOX12 SRSF2 KIF11 ARHGEF40 CCHCR1 PSMG2 NSUN5 PLEKHG3 XPO6 MRPL41 SP100 MED6 EED SMC4 ARL4C EXT1 NUP85 IL18 HNRNPLL
DMAP1 SRSF7 ARHGAP11A RNF220 ISCA2 SREBF1 UBTF GEMIN4 MOGS HPS4 NSMCE4A AFG3L2 GSK3A SNX21 MCMBP UCK2 EXOSC7 ERAL1 USP9X TEDC1 PPP1R11 CDCA8 SPPL2A VTA1 ERBIN
ASXL1 ZW10 PET117 COA7 CEBPG EFNA4 LBHD1 CLSPN CCDC32 RPUSD3 DNAJB1 KNSTRN CENPF CSNK2A2 SAC3D1 PITPNB SEPHS2 C6orf136 TPR VRK2 ESPL1 JUN PNMA6A KIF22 GPKOW
GNAI3 SLC35A4 ISG20L2 ZCCHC17 TACO1 MRPS18B MPHOSPH6 TNRC6B RFC4 JUND SPATA33 EXOSC2 MAVS MSRB1 DUS2 POP7 PIMREG DDIT3 CDC6 S100PBP PDXK NCOA1 FDFT1 EXO5 GPATCH4
ANP32B RABIF ZMYND19 CITED2 TTPAL KEAP1 SLC26A6 CLDN4 DCUN1D5 GSK3B ZC3H15 ENDOV MOB2 CHAC1 DNAJC5 DKC1 TPM1 ADNP DLGAP5 TRAPPC12 LRRC20 ASH2L QRICH1 ELP3 TOE1
L3MBTL2 PPP1R26 SPEG DAB2 TRRAP KIAA1671 CCDC12 TANK KIF20A TIMM23 HIRIP3 TUBB2B MSH6 CCDC9B INTS10 ASPHD2 EIF1 RBM12 DSN1 EIF4E2 ARHGEF19 LTV1 LUZP1 PREB ELOVL1
CHD4 KCTD2 PRMT2IP KAT8 RIPK1 SLBP CTR9 BMERB1 RBM8A EGLN2 GNPNAT1 MRPL16 ARHGEF39 NUP98 JAGN1 MRPL34 FARSA ANKRD40 NOL11 UBAP2 TARBP2 KTN1 NPR2 ST20-MTHFS EDN2
ZNHIT3 ARHGEF7 ZMIZ1 NR2F6 RHOF IPO13 TXNL4B SRXN1 TMPO RRP1B MED8 RANGAP1 SMURF2 TRIM47 RIOX1 PSMG3 SNRPG PELO CCDC85C TBC1D24 UBE2Z ALDH3A2 CNOT9 WDR33 RPP25L
SMARCA5 APEX2 SH3BP5 PSEN1 NUBP2 FANCE ZFP64 ZSCAN18 IWS1 USP7 AHSA1 DTX2 SYNGR3 RAB32 PRPSAP1 CBX2 SLC25A19 ASAP1 UBAP2L METTL4 TMEM170A CDC123 TMEM223 UQCC3 CTDSP2
CAND1 KANK2 LMCD1 CSRNP2 SCHIP1 TRPC4AP TUBD1 HNRNPAB PFDN1 VDAC3 FAM20C KIF5B SERPINH1 HIF1AN EAPP EZHIP ARMCX2 ABCF1 UBR7 ZNF83 CENPA BAG2 TIMM44 CDKN3 BCAR1
RPUSD2 ZRANB1 FNTA SERP1 OCEL1 NCOA5 KNOP1 BCL7B RITA1 ORC6 ABCF3 TSPYL5 EIF4A3 BRD8 SWI5 RALGAPB PDCD7 CTPS1 CHST10 GRWD1 NFKBIE CEP78 HERPUD1 OXA1L KAT5
MRPL45 INTS9 JKAMP ZFYVE19 KCTD15 RP9 RMND1 EXOSC6 TM4SF1 SERTAD4 SRI SDHAF2 DVL1 UBC KLHDC2 BRD2 PMPCA LRIG3 TRO NLE1 ROCK2 RTF1 USP21 STAU1 POLR2B
RETREG2 SCO2 PPP2R2A ELP6 CENPO KRT18 COA3 MPP2 SEPTIN9 GLS2 CCNB1 FANCC TSEN54 MVK ACKR3 CDK5RAP1 MRPL9 ZMYM3 YY1AP1 SYNPO RAB11FIP1 TRAPPC3 SF3A1 LMO4 USP47
RTN4R RRP7A ORAI1 MRPL57 KLHL25 EIF2S2 CBR1 TMEM186 TMEM37 RELL1 TMEM138 NOB1 PATZ1 GNPTAB VANGL1 CCDC34 SDR42E1 RAB18 RING1 MCM4 PUF60 CKAP5 NIT1 BCAS2 DDRGK1
HGH1 SLC61A1 RNF8 RGS19 RGS3 SMAD6 GATAD2B PIAS1 PEX14 EPHB3 TSLIG3A TOR1AIP2 RAB11FIP4 EXOSC3 RELA CACFD1 BUB3 STX4 PRKCZ CEP55 POC1A GNG5 TUBB2A SF3B3 ANAPC7
MIOS RNF216 MAB21L4 UBL4A ARID1A TAF7 CKAP2 NCKIPSD SUPT7L PDCD10 GRSF1 AP4M1 LDLRAP1 WNK1 ATG3 ZNRF1 TRIM56 SLC25A38 MBLAC1 TP53RK TNS1 IVNS1ABP CARHSP1 CYB561D2 WASHC2A
CEP85 FBXO21 PSME4 SIAH2 TGFBI OXSR1 DYNLL2 OTULIN DRC4 WASHC5 POMZP3 NAGK SPPL3 INTS7 SDR39U1 MAPKAPK2 MRPL10 SALL2 BRD7 RASSF7 MRPS11 SNX5 RDH11 CCDC137 BUB1
ILKAP SFR1 FASTKD5 USP22 MRPS27 ARMC8 U2SURP NCOA3 SNRNP40 GOLT1A CPSF3 SLC1A5 RACGAP1 KAT7 SHB GOLPH3L UBLCP1 CKS2 SPNS1 PPOX ANP32A ZNF74 RAD51 NSFL1C PQBP1
TSC22D1 EIF2B5 KHDRBS3 RBMX HSDL1 METTL23 GTF2IRD1 DNM1L FZR1 SS18L2 SPAG5 MTOR CUL1 DHRS1 PGM3 CSTF2 RBBP5 NDST1 POLR3E DSTYK RSBN1L CSDC2 TNS3 AJUBA ARL4D
SNX2 SRGAP2 TIAM2 RCCD1 HYLS1 KDM5A C9orf85 GLCE C1orf50 RPUSD4 TBL3 WDR3 ZDHHC7 SIN3A TRIM27 UGP2 SDSL EME1 WDR70 RPAIN STRBP MPLKIP LUC7L3 VPS33B ZNF410
ARHGAP10 TEDC2 DHX57 AK8 MOB4 DDX56 ARF6 PRAG1 ACTR3 METAP1 HNRNPF AGO3 SLC29A1 ZBED5 POLR1E DOK1 TFDP2 PBDC1 MPST COPB1 UBE2K DNAJC21 ADIPOR2 WNT5A RNF138
SLC35E2B DGKD METTL17 RTKN2 RHOBTB1 VMA12 PHLDB2 PRR5L WDR62 CASP3 MCM3AP KRIT1 NOP53 POLD4 GEMIN7 ORC4 MALSU1 VAPA RIMS3 CTBP2 MRPS5 SKA1 TNFRSF1A WIPF2 HMCES
ZCCHC24 NOL10 TELO2 ZNF581 AREL1 THAP4 TUBA4A PARP14 SNX11 CANT1 STAM2 CPTP MIER2 SH3GLB1 DTL FANCF E2F6 AXIN1 UBE2V2 DHX36 RBM5 TICRR SEMA4B GJD3 DPH5
GLT8D1 TREX1 GTF2E2 PUM2 CCDC24 MED14 PRKRIP1 MTREX BRCA1 LSM6 HBP1 ZNF106 UBE2D1 ABHD10 AATF VPS45 EXOSC10 KLHL12 ESCO2 PIK3R3 MCM6 PICK1 CDC34 GMNN RAPGEF2
FAM53C POLR1D RUSC1 CREB3L1 TYW2 TMUB2 HOXB3 TMEM214 FXR1 TMEM39B FBXO9 CARD10 CMTM8 ADNP2 DDX52 TMEM185B PRPF3 RNF115 FIP1L1 KANSL3 SFMBT1 SPATC1L EIF1B YEATS2 XRN2
EIF4ENIF1 TRAIP UBXN1 UBN1 MAF1 CDC16 IFNAR1 DNTTIP1 SAFB2 LETM2 NAT9 PTCD1 TEFM RCC1L PRPS2 ELOVL5 PPP1R13L CDS2 TEX10 WDR55 PPFIA1 ANKHD1-EIF4EBP3 ATP6V1H ATXN2 ADAR
CACNB3 PTCD3 PANK3 PURA N4BP1 ATG2A ARHGEF11 CNOT8 MRTFA SMCHD1 FAAP100 POGK IRS1 DMAC2 CDAN1 HNRNPA1 MAT2B SEC22A PTGES3 STX18 GAR1 DTNBP1 MRPS23 EIF2B4 HOXC11
SLC12A9 MRPL40 TSPAN5 BET1 TULP3 INTS14 ALAS1 C5orf24 NAT14 ARRB2 CXXC5 HILPDA MAGEA1 HDDC3 TMEM200C DCUN1D2 NFIB ZNF207 ANKRD54 DDX55 CEP57 CHML CHD8 SLC66A1 IMP4
ARMC6 ALS2 TCEAL8 BLOC1S6 SUV39H1 IKBKE ZNF599 HSPH1 TLR4 BTF3L4 FRMD5 ARHGEF10L LSM2 STRADA GNL3 NCF2 RPRD2 POMGNT2 CCNJL RAB8A EEF1E1 MYD88 JMJD7-PLA2G4B STIL RHNO1
USO1 TRMT2A BCL11A ZFHX4 FOXD1 CPSF2 TINF2 TSG101 TRIM32 ROBO3 GOLGB1 HOOK2 MOB3C NTMT1 CDC42SE2 POLR1A TEX264 ARID5A SSNA1 CYTH1 HSD17B4 USP13 NFATC3 CCDC25 OPA3
SAYSD1 MORF4L2 INSIG2 TLE1 IFRD1 STEAP3 MTERF1 NPLOC4 YJU2 IPO7 MRPL38 NFX1 PLEKHO1 RANBP9 SMC5 POLR3H PLEKHG2 KIF4A RRP8 ORC5 WDR5 FLCN GREM1 ZNF22 LIN9
FAM47E-STBD1 EXOC1 DDX27 KCTD14 RFXANK SMAGP REEP4 FYRD1 BRF2 PHF20 TMEM167B CCDC77 PGF PPAN-P2RY11 YIPF5 MICU1 PRKD1 EPB41L4B EIF2S1 TANC2 TXNDC11 ANO2 PDPR ZNF260 ZNF248
MAIP1 NMT1 RAB35 TEX2 USP24 UBQLN1 RIPOR2 NADK2 STX7 GUCD1 NSD1 GINS2 MKNK2 ID3 MRPL50 IFT22 MTX2 GNL1 RASSF4 TERF2IP ZNF346 CDC42SE1 SLC35A5 PSPH RSAD1
AP1M1 BORA GMPPB TXLNA MEX3A SMARCAD1 CMTM3 LCTL CCNL1 PDCD11 ZNF326 STK17A RBL1 AKIRIN1 STARD8 PIKFYVE MRPS6 C8orf58 SUPT20H ZMYM4 DENND5A CENPE RAB24 MRPS34 METTL3
APBA3 ELP2 ZFPL1 SOX4 PITX1 SEC23IP ARHGAP19 FBXW2 TAOK2 ZSCAN9 ABCB7 RSF1 MRPL54 FAHD1 NEIL3 FLYWCH2 PCNT DDX54 YWHAH VPS33A SYT17 PRXL2C TFB1M SRSF6 CBX8
EZR LEPROTL1 SIRAL2 BCAT2 SLTM GLRX MTMR4 RRAS2 MAEA MRPS35 SH2B2 RAB34 ZNF747 ALG12 UTP6 PDCL SDHA USP40 NSMCE2 ACOD1 ARFGAP3 KRT15 DENR ZNF138 GLOD4
BMP4 TNIP2 ZNF451 ALKBH4 SPAST CFAP298 ACOT2 NIF3L1 HMBS BLMH PDPK1 RBM6 PRELID3A PBK KLHL9 TPRA1 FAM120C ADORA1 TNFRSF10B URB2 ZNF584 ZNF76 CACYBP SKI GABARAPL1
SDF2L1 RIPK2 FBXL3 DCBLD1 HR TUBA3C KDM3B TTC17 POU2F1 RAB9A DDX10 PTRH2 INTS5 ATG5 FRMD8 CCNL2 TUT1 CLTA PTGES2 SNX4 THG1L ATMIN PIAS3 FBXO28 SLC43A3
EIF5B YARS2 GOLGA4 AP3M1 WNT11 NANP FAAP24 CTDSPL HNRNPR GPSM2 TTC23 CBX1 PIGC R3HCC1 FAM111A CKAP2L ENKD1 ARMH3 TIAL1 RNGTT BCS1L NISCH CBX4 MAST3 DCAF16
YDJC GYG1 PDE7A MRPS18A SRRD TBC1D4 RAD54L HRCT1 ACTR8 ATP1B1 SPAG7 LGALSL FKBP15 PKNOX1 TIMP3 MLLT11 PPFIBP1 NOL9 PWP2 GABPB1 SLC52A2 AURKAIP1 SETD1A FUNDC1 SH3RF3
ARMC1 DONSON TEF PAFAH1B1 ZNF75A DENND4C MTDH SAP30 DCP1A ZNF32 OGA TPST1 CUL4A ERCC6L2 SEC62 CIAPIN1 GINS4 HSPA14 BOD1 GORASP2 SETDB1 RAB40C RPTOR TMEM263 BRD3
PHC1 TRMU IMMT CCDC71 NEDD9 ZMYND8 CPA4 PPCDC WIPI2 TXNL1 ZBTB5 GPX8 RABEP2 CDCA4 REPS1 TMEM18 CDK1 PEX16 ACCS CDR2L PTBP1 RHOB MTFR1 AP5S1 ARFIP2
EIF5 GPHN TTF1 PTPRA NABP1 INPP5J BRF1 DPEP2 CLCN7 MTPAP RBMXL1 NCAPG WDR12 DCHS2 PAQR4 TMEM177 KIFC1 CLPX OSBPL2 COX19 ENDOG ZC3H14 NOL12 GMCL1 SMIM8
ITPKA MPZL1 CCDC97 SPC25 RPS6KB1 MAGEA11 PPP4R1 GTPBP8 POLR3D PAAF1 DLL3 DTYMK CORO2A NOL7 PHF20L1 IQSEC1 TTLL4 STRN4 HCFC1 WDR91 PEX2 PACSIN3 MFAP1 IRF3 FAM50A
MED10 RAB5B TMEM70 MEN1 PRPF4 CEP95 USP46 CAMK1D C1GALT1 ZFP62 RBPJ MANEAL MRTFB NMNAT1 ARG2 DHX40 C21orf91 PRKD3 FOXJ2 DEDD ATPAF2 RBM4B PLAA RBM7 TMEM184C
NECAP2 PI4KB PDCD6IP UBP1 TBL2 TCF12 MOV10 C2orf42 B9D2 FNDC3B RBM23 MAGEH1 CASTOR1 ABHD17C TP53BP1 VLDLR TRIM37 SLC30A7 TRADD KSR1 FLYWCH1 ETV2 COPS4 TCHP DLGAP4
XPC AKAP9 TNIP1 CCDC107 DDX5 PPP2R1B TIPRL KREMEN2 PRRC2A GTF3C2 NSUN4 UBASH3B LRCH3 MRPS2 TNNT2 ASCC1 ATAD2 LZIC RANBP2 PWP1 CHMP2B SET PIGW SEC14L2 NOLC1
RNF26 PACSIN2 EGFLAM TGFB2 RAD51D GCLM TM2D2 CYTH3 DENND4B TOM1 BRMS1L ACACA LRRN1 AP4B1 PRIMPOL KDM1A CEP250 TEX30 ATRIP SRP54 GTF2B RTKN SLC7A6 CEP89 PRPF38A
PTCH1 TMEM97 STK11 DCTPP1 TIMM22 VPS25 SELENOO PKN1 FRYL BTBD7 PACRGL C3orf18 NPRL2 LYPLA2 ACSL3 ADCY7 RBM17 LIN52 PSMD9 LRP6 AQR NOTCH2 SPATA2L RBM10 COX15
GPATCH8 RUMY4 ACSL1 ZFP91 BCL11B SGF29 ERLEC1 SLC25A15 ASTN2 MT1X RPAP3 RBMX2 MED16 ZNF592 MCAM MAFA ACOT4 DPF2 LEMD2 RNASE7 KAT14 TSPYL1 ELOVL6 RNF121 POLR1B
PKN3 ZBTB45 PABPC1L BORCS5 KTI12 SNAPC2 HOXA7 CHKA DVL2 BUD31 RNASE12 ZDHHC18 DAND5 CASP7 PEX11B SHMT1 TIMM8A INAFM1 MED13 DCBLD2 OGFOD1 SLC1A4 ZNF511 SLK CHMP6
PDP2 TMEM121 IDH3A KCNK1 AP5B1 STOML1 FASTKD4 TLCD3A ACOT1 EFNA3 SLC29A2 CSK CREB3L4 POLR3C ACLY PANK4 DNAJC11 FN3KRP FKBPL SRR RIOK1 NUAK1 CDC25C FOXK2 WDR48
NAPG ANGEL2 PXMP4 ING1 RPP21 STXBP6 RANBP3 CCDC93 GTF3C3 SQSTM1 MAP3K3 ZNF280D SHOC1 SLC25A4 ECHDC1 CCAR1 NLRP4 RNF166 TMEM203 SERBP1 SH3D19 DERL2 TIGD5 MOGAT2 ERC1
NUF2 AURKC HOXB13 PLRG1 HMGB3 GPR161 PATL1 MFN1 RCL1 RELL2 ATL2 SPRYD4 AAMP G3BP2 ZBTB42 CREB1 ZYG11B PHAX TARS2 ENTR1 TRIM24 MAPK1 MORF4L1 WTAP PLEKHJ1
DDX20 ZDHHC6 MAPKAPK5 TCF7L1 EXOG YLPM1 BNIP1 PSMD5 NTHL1 DDX18 TBC1D22A STK11IP SLC67A1 NUP214 NFYC MIA3 GTF2H2 CLTC SOX17 KIAA0232 RECQL5 GSPT2 XRCC1 TUBB BDH1
ALKBH1 C1orf198 TMEM41A ST6GALNAC5 RBFOX2 GNE TRIM7 RRAGA STK17B ACVR1B TGM1 NSRP1 ANKRD39 SEH1L SMIM3 MMUT ORMDL3 CMAS NLRX1 MBD5 VDAC2 SPTB PTPN18 ZNF691 LBX2
USP3 NUDT16 METRNL AVPI1 LDB2 TBCCD1 SYTL3 PPIL1 KDM4A ADGRE5 ABLIM1 TDP1 DNAJA3 PXDC1 SYNRG DPH7 CDK12 NCOA7 AIFM2 CPPED1 RXRA ADSL PPP1R9B RXYLT1 PSME3
NCAPH CNOT11 RABGGTB UBE2Q2 TRIM68 HNRNPA0 ARVCF GTF2H4 SLC35C1 BRICD5 CBX5 MAP2K1 HMOX2 TPGS1 MTFR1L C17orf58 RFK PLCG1 PTPN4 RMI2 RNFT2 PHGDH NCBP3 MPHOSPH9 CHAF1A
AGFG1 LRRC37B IQCC DCP1B PCMT1 PPIL2 SND1 TBC1D22B IFNGR1 UBE2B STK39 CPLANE1 CTNND1 LARP4B IRF9 COASY KDM3A NEFL NACC1 HERC2 SHFL DNAJC7 DRC11 TRIP12 TJAP1
RND3 RABL3 ZNF33B PUSL1 CLOCK NELFB EPC1 ZNF189 ALKBH2 TLK2 PKMYT1 BLZF1 MRPL32 PTPN3 AZIN1 ZNF496 KDM2B PIGV SLC67A2 SMIM10L1 IL11 SLC35B4 LZTS2 PPIF WDR76
PLXNA1 NOTCH2NLC PSPC1 RFC5 ATXN7L3B CCNG2 CCNF RCC1 ITM2C NEK2 EXOC2 ST3GAL2 FOXN3 QSER1 DNAJC1 ACTL6A ENOPH1 HPS5 ERCC6 LRRC57 ZPR1 VGLL4 TP53BP2 AP1G1 SWAP70
ATG4B RNASE3 UNC119B ASF1B MTAP MRPL1 ERCC3 RAB23 MICAL3 CSTF1 CDC23 ETV6 UBA2 DNAJC2 ARHGAP17 ZSCAN21 PDCD2L UBE2H RABGGTA MFN2 BPTF RAC2 CDIP1 PPP2R2D ZNF384
DNMT1 ALDH9A1 MUC4 NUDT22 KHK TRIM3 FOXRED1 NOVA2 KIF18B EIF4E MMADHC HSPB8 ASB8 BNIP3 KCNG1 STAM STAT6 FAM13B ZNF768 ASF1A LONP2 NDC80 GATA4 ACTR1A NYNRIN
NFIL3 RCOR1 DCAF13 COL16A1 IGF1R ZC3HC1 RSRC1 KIF23 WSB1 SRP19 GEMIN2 ZNF609 SNAPIN CHTOP NIPSNAP2 OIP5 RIN1 TRDMT1 PARP16 WDHD1 GPATCH11 NOP2 D2HGDH CROT SUGP2
UBE2R2 PLAT G2E3 WDFY3 ITGB3BP GPT2 GPC4 SOS1 SLC2A6 ARFIP1 APH1B KRT75 IGSF9 THOC6 TARDBP KCTD21 ZSWIM1 POLD3 SPOP ZBTB35 ABCD3 UBE2O RNFT1 FBXO33 YWHAG
CNOT10 PPIL3 NFATC1 AHNAK PHIP ARAP3 NLRP2B RB1CC1 IDI1 RCAN3 UBE2L6 ZNF749 VIRMA PRR14 EIF3J ZKSCAN2 DDX51 PGAM5 SMARCD2 PTPN2 CEP76 MAGED1 STARD3NL SLC30A6 GLI2
VPS37C PAK4 SERPINB6 SNRNP35 HSPA1B COMMD2 ACIN1 ABHD6 EPOR CNPPD1 CENPI NSDHL CHRAC1 UIMC1 CCDC88A LRIF1 TRIB3 C19orf73 SHLD2 KAT6A CNBD2 NT5C2 MED20 ERBB2 KPNB1
DTD1 MDM4 KHNYN AEBP2 RPP40 CUTC DHX8 CRYGS HAGHL SIRT7 EXOSC8 GOPC MAP1S UBXN4 CDKN2C PCK2 ABCB9 RFXAP POLL ROCK1 ATG101 FAM216A DEGS1 JADE2 RTN4IP1
RBM39 IFT27 HEATR6 ARL4A PRR12 TTC8 DHRS13 PPM1A INTS13 TRMT1L YTHDC1 OTUD6B KIAA0586 CLEC16A ACTR10 HSPA5 AMOTL1 RAB20 RDH13 C12orf43 HOXC6 WDR59 DHODH CENPM BAZ2B
NDUFS4 SHQ1 DOHH CLUH PDE4A MYPOP CFAP20 LHFPL2 KCNK5 FAN1 CLIP4 VPS35 CCSAP TAF4 ECSIT RAB10 RMND5A FIGN ZBED3 SPDL1 MAX NSUN2 HMG20A FGFR2 ZNF48
ACD ADORA2A QRSL1 PLEKHA3 SPATS2 TAF12 GATB RUNDC1 RASGEF1A MDN1 UTP20 EDRF1 ELK4 NLN MB21D2 CROCC RBM18 CEP72 SLC25A32 LMNB1 MAPK14 GCLC HDAC2 CDR2 TUBB6
CCT2 SMARCD1 TAB1 PPARA DIPK1A ALAD PHLPP2 OGDH LRRN2 HNRNPU CNKSR3 ZNF644 KIAA0513 RILPL2 FBXW9 ZNF766 UPF2 SPIN4 CRLS1 MTMR3 CCDC82 IL17RA RHPN2 NAP1L2 RUNX2
NUB1 MKLN1 MCM7 USP32 CIAO3 PRPSAP2 MAD2L1 TMEM243 MOCS1 TGFB1I1 DDX50 ZKSCAN8 BMP7 SEMA4F DENND5B CTDSP1 DNAJB4 RAB29 CGGBP1 RNF168 TENT4A RAP2B ZNF445 PSMG1 COQ8B
LMO1 SPINDOC NUP35 ZNF343 YAE1 SLC2A1 MAP3K2 QTRT2 TCEAL4 TNFSF9 NUDT11 NEU3 GSDMD OSBPL11 VGLL2 PRIM1 E2F4 DYNC1LI2 ARID2 EHD2 ZNF671 FAM114A1 FAR1 ATF7IP2 ZNF395
NFRKB RAVER2 MBD4 KIAA1217 DDI2 TP73 GNA12 UBE2J1 MUSK SAMM50 SCAF1 PTPN21 NUP205 UCHL5 EMC9 SNAP29 PKIG BICD1 SACS ZNF518A PRR13 WWP2 C6orf47 LRRC58 BRAT1
GANC ATP6V1B2 APOBEC3F ZNF827 LDLRAD4 AXIN2 GKAP1 PPP1R2 PELP1 MAD1L1 HOXA10 CDK19 MYCBP2 ZNF740 MRE11 EXOC5 RPAP2 RPAP1 EGFL8 ZC3H18 RPS6KA3 XBP1 RPEL1 MRTO4 CCNC
SLITRK5 SUGP1 SUOX NUP133 PPM1G MLXIPL CTTNBP2NL SQLE SNX18 SMAP1 UCK1 TNRC18 TRIP4 CBFA2T2 DUSP12 TNKS2 GORASP1 LRRC1 CERT1 CREBZF GTF2F1 ZNF3 RUFY1 PER3 SSBP2
RANBP10 JMJD6 ATAD5 MRGBP UBL3 DNMBP ACYP1 ATXN1L OSBP PRKCH TIMM21 THOP1 KRT10 FZD9 NOL8 TRUB2 LOXL4 RBMS1 SLC7A7 ADGRL2 RNF217 PIGM OSGIN1 MSH2 HERC6
AUNIP MAP3K1 PPP2R5D TDP2 MORC2 LSG1 SEC22C SLC25A13 TOMM40L HIF1A SYTL4 MACF1 CCNO AIMP1 ADCK2 EPC2 SHISA9 ARHGAP5 TRIM39 COMMD7 KIF7 SON LRP12 SLC25A12 SMAD4
ZNF548 KCTD3 SMAD3 COQ10A TMEM63A ALKBH3 FAM110A STN1 TDG LACTB PIP5K1A TXNDC9 CCNE2 PRICKLE2 SUCLA2 RAD21 IGHMBP2 MATN2 HDAC11 GPX7 BEND7 PMM1 FAM3A AKAP11 ZNF639
SLC35F6 ANKIB1 ERCC6L PRR5 RBM25 EFR3A BIK MEAF6 MAP2K7 SLC9A7 LACTB2 ANKMY2 TBC1D10A SATB2 ZNF473 ASPM CLIP3 NUDC LEO1 SREK1 SNX12 PIGP ANKHD1 IMPDH1 SAP30L
ING5 MED21 FNBP1L SYNJ2BP HSPA9 BCOR DEPDC5 GPRC5C ANKZF1 DPEP3 BCAS4 TUBGCP4 NAF1 PARG SCLT1 ARHGAP29 APBB3 ABCD4 XPO7 GRAMD4 CASP6 TMED1 MAGED4B TRIM6-TRIM34 TMEM222
MRPL20 SLC35A1 EMILIN2 HMGCS1 PITX2 CRMP1 SLC25A28 SLC7A6OS DHCR24 HS6ST1 PUS7 SOCS4 AMOT NECAB3 CLASRP PTPN12 TIGD2 ARID5B EEPD1 KLC1 ANXA8L1 EEF1AKMT4 MEIS1 HAT1 RASA2
TMEM80 SPOUT1 NANS AGTPBP1 NAMPT SIX5 GIT2 FBXO45 SNRNP48 HEATR1 GAN RPS27L GUCY1A2 FMR1 AMPH ERV3-1 HSH2D PDF FARP2 COG8 MRFAP1 MICALL1 VRK3 CDCA7L ZNF134
TFG GCNT1 NDUFAF4 ZNF354A POLRMT NKTR TBC1D7 DUSP3 VPS54 PPP2CB RAP2A CC2D1B PPP1R12A PLPP1 PHLDB1 RNF227 GEMIN5 OTUD3 PIP4P1 AKR1C3 EFL1 DEK AK6 SKA3 CDK11A
HEBP1 STXBP5 SLC25A2 SRSF5 UBQLN2 FASTKD2 HDGFL2 ZFP36L2 AGPAT4 SNRPA DCAF4 C1orf216 BTN2A2 PARVG PNPT1 PGCKA1 NUDT9 INKA2 WDR6 SGPP1 TMEM127 SRPK1 METTL14 UBE2W TRMT61B
ALKBH5 PHETA2 TBC1D23 LY6K NFS1 HAUS1 CDC42BPA DHX15 HIBCH DNAAF2 RABGAP1 HARBI1 FBXO38 CCDC71L ISCA1 SPACA6 FITM2 PRRC1 RXRB TMEM65 STRIP1 DRC10 TMEM184B NUMA1 LZTS1
PHF3 CPA5 VPS4B ZBTB14 AKTIP RINT1 DCAF8 WDR89 PSMC2 TOP3A HDAC5 SFT2D2 JADE3 METAP2 PODNL1 SRRM5 TFCP2 INO80 AKAP1 REXO5 RAPH1 RAP1B XRRA1 SMAP2 MPHOSPH8
USP37 ARHGEF17 DHX16 TMEM120B PCYT1A FOXO6 ZNF549 LPIN1 ABCE1 PFN2 SHPK GID8 USP19 SRSF1 TOX4
